# Nrl Deficiency mouse GSE8972 sample 656

Organism: Mus musculus
Source: Enrichr library Gene Perturbations from GEO
Set type: genes differentially expressed after knockdown, knockout, mutation or overexpression of the named gene
Resource: http://www.ncbi.nlm.nih.gov/geo/

Up-regulated or higher (234):
Anp32b, Prnp, Rtn3, Ranbp1, Psip1, Snrpa, Tomm7, Cdk1, Sox2, Wdr82, Tmco1, Atp6v1g1, Calb2, Btf3, Xpr1, Rpl22l1, Bex4, Rps15a, Rpl13a, Ldha, Rpl5, Crygs, Xist, Rack1, Tuba1b,
Wsb1, Eef2, Rnd2, Kdm6a, Cryba1, Hk1, Hsp90aa1, Grcc10, Ptma, Pcbp2, Mcm3, Ube2n, Skp1, Elob, Pfkl, Ppia, Rpl6, Rpl37a, Actb, H1f10, Ammecr1l, Sox4, Opn1sw, Smc4, Ssr1,
Akirin2, Eno1b, Rpl27a, Acyp1, Serpinh1, Nop10, Tmx1, D030056L22Rik, H1f2, Fkbp4, Pcbp1, Tfap2b, Rps16-ps2, Hmgcs1, Kif11, Coa3, Eef1a2, Slc25a4, Hnrnpa2b1, Glrx3, Pttg1, Ywhaq, Tmsb10, Mapt, Zfp36l2,
Ywhah, Rbbp4, Mrpl24, Ndufc1, Azin1, Lmnb1, Sec11a, Pola1, Cyb5a, Hsph1, Eid1, Erh, Fam162a, Rps26, Bsg, Plk4, Rplp1, Rpl27a-ps4, Rps17, Gpi1, Acaa2, Ina, Gm3724, Tmem230, Cdh2,
Agpat5, Gng5, Marcksl1, Vbp1, Tspyl4, Zfp36l1, Ubl5, Hmgn1, Actg1, H2ax, Hnrnpd, Gapdh, Cfl1, Cryge, Ftl1-ps2, Rab18, Crygc, Laptm4a, Birc5, Gm11353, Nono, Rpl10, Rdx, Atp5c1-ps, Rpl3,
Gm11847, Oxct1, Rpl23a, Id2, H19, Rtn1, Fgf15, Uqcrb, Aldh1a1, Cryaa, Ran, Stmn4, Rps3, Myb, Parp2, Morf4l1, Trim37, LOC674800, Nutf2, Eef1a1, Anp32a, Rps7, Pabpc1, Rps2, Eif3c,
App, Nnat, Anapc11, Calm1, Sox11, Ubb, Cnn3, Nrep, Gabarap, Paip2, Prc1, Pgk1, Atoh7, Snx3, Ywhag, Gm15772, Usp1, H3f3b, Hmgb1, Pnp, Sema4d, Aldoa, Gnb3, Park7, Tpt1,
Tsc22d1, Banf1, Stmn1, Hspa5, Ezh2, Cops6, Pax6, Alad, Calm3, Mab21l2, Spop, Uchl1, Ptp4a1, Adcy2, Dynlt1a, Rpl7, Prpf19, Col4a2, Ubc, Ppp4c, Rps3a1, Prmt1, Tpi1, Hsp90b1, Gdi2,
Rpl37, Rbm17, Eif4a2, Tmsb4x, H1f0, Rpl21, Cks2, Gng3, Txn1, Pcbp4, Eif2s3x, GM20341, Itgb1, Tfap2c, Rps4x, Matr3, Gap43, Sptssa, Col4a1, Pcna, Rps6, Tuba1a, Sp1, Rps10, Cox7a2,
Tia1, Top1, Hnrnpl, H2ac6, Srsf6, Pgam1, Rps24, Stmn2, Laptm4b

Down-regulated or lower (366):
Ppp2r1a, Usp10, Ptprs, Ewsr1, Rac1, Crx, Tmem223, Jmjd6, Akr1a1, Eif3g, Ankrd10, Zbtb17, Gstm5, Cnot1, Esd, Nudt4, Maged1, 6430706D22Rik, Psmb6, Mdh2, Srebf1, Add1, Snx4, Cst3, Rbx1, Lamp1,
Rnf145, Ghitm, Rps28, Sf3b5, Smpd2, Grina, Spg21, Lrrc59, Ldlr, Cox7c, Itm2c, Bri3, BC094435, Gm10221, GM19558, Dipk1b, U2af2, Cfap68, Dvl1, Sgta, Dynll1, Dync1h1, Ankrd33b, Epn1, Ctsd, Csnk1d,
Commd4, Macf1, Ddx17, Ubtf, Arl2bp, Dkk3, Rap1gap, Yju2, Ndufa7, Trpc4ap, Ctnnd2, Cxxc1, Psmb3, Spns1, Tubb2a, Snhg6, Rpl8, Ppp2r5d, Chd4, Kdelr1, Uqcrq, Tmem259, Cyb5r3, Mt1, Akt1,
Med27, Rbfox2, BC004004, Abl1, Lrwd1, Sec16a, Mycl, Cdc20, Nudt3, Ndufv1, Sin3a, Psma4, Mapk7, Rmnd5a, Csnk1g2, Tmed4, Mrm3, Gpr137b-ps, Plp2, Rbm42, Tspan9, Fasn, Galnt1, Sec13, Midn,
Dhrsx, Med24, Dpysl4, Adgrl1, Axin1, Unc50, Pea15a, Ptms, Flii, Trim28, Copa, Cdk9, Selenbp2, Flcn, Timm13, Basp1, Pold2, Maf1, Tubb5, Sag, Hgs, Psme4, Rnf10, Sin3b, Thra,
Kpnb1, Oaz1-ps, Ing1, Abhd16a, Llgl2, Coro1c, Brox, Surf4, Nfkbib, Cmtm7, Psmd4, Senp3, Snrpb, Jund, Cirbp, Tead2, Pnrc2, Sec61a2, H2az2, Dctn5, Timm44, Col9a1, Ctps1, Rpl13, Ube2i,
Ppp2r5c, Eif1, Napa, Abcd3, Zfp532, Rnps1, Mfge8, Xpo6, Rps11, Syt11, Slc25a25, Rdh11, Fam107b, Med12, Srp9, Polr2a, Cenpb, Myl12b, Bud31, Pgm2, Ptpa, Arfgap2, Ppp1r14b, Bcl2l13, Spats2,
Sec14l2, Cbfb, Foxo3, Sumo3, Arl6ip1, Srst, Srrt, Atp9a, Wdr6, Usp5, Unc119, Usp3, Fbl, Aamp, Tmod3, Meg3, Higd2a, Npc2, Mprip, Psmd3, Numa1, Ddah2, Smdt1, Prkacb, Mcrip1,
Ptov1, Atp6v0c, Psmd8, Grk6, H2af-ps2, Raf1, Scarb1, Arf1, Cd1d2, Imp3, Snap25, Sqstm1, Cyth2, Tubg1, Ccnd1, Ubr4, Tdg, Spata13, Gm44502, Gm9292, Ddx39b, Ccndbp1, Zfp598, Bin1, Polr2k,
Clk1, Rcc2, Psmd1, Siah1a, Plxnd1, Smoc1, Arf5, Rpl36, Ssr3, Dtx1, Chmp6, Rab4a, Slc35b1, Kcne5, Ndrg1, Tef, Rabac1, Hsp90ab1, Llgl1, Cul4a, Sft2d1, Mfng, Usp34, Pitpnm1, Yipf3,
Pkig, Apoe, Gnb2, Rpl41, Igfbp2, Smarcd1, Fezf2, Hmgb3, Eif4g1, Gsk3a, Uqcrc1, Ahcyl1, Dazap2, Entpd4, Ppp2r2b, Gas5, Btg2, Hes6, Slc2a1, Gldc, Stmp1, Pisd, Copb2, Sdhb, Atp5f1e,
Hdac5, Atp6v0e2, Abca4, Retreg2, Rps19, Arhgap39, 4833420G17Rik, Gpam, Tmpo, Phxr5, Pla2g4f, Kif22, Hdgf, Ece1, Ckb, Gps1, Iars2, Dnajc8, Abhd14a, Sf3a2, Npepps, Cog6, Zwint, Egln2, Idi1,
Cuta, Notch1, Txnl4a, Clptm1, Znrd2, Ppp6r3, Fdps, Pdc, Dctn1, Vps72, Ldb1, Ptp4a3, Mir686, Acin1, Hint1, Ddr1, Samm50, Erdr1x, Ptpn1, Jtb, Uqcr10, Tmem165, Ctdsp2, Sap30l, Arhgef7,
Tle5, Ncbp2as2, Atp1b3, Blcap, Mbd3, Rps23, Tulp1, Apba2, Morf4l2, Zmiz2, Psmd13, Rbm3, Sdhd, Rxrb, Zfp292, Gnai3, Wbp1, Ypel3, Eif4a3, Dpm3, A4galt, Cox6c, Sar1a, Pigk, Rundc3a,
Sem1, Marcks, Ubp1, Usf2, Sesn1, Atf4, Gm10845, Psma2, Mxd3, Rnf167, Ddb1, Rpl34, Tmem234, Nrbp1

Study: GSE8972
